Increased sensitivity to drug in HCT 116, JQ1 0.2 µM
Homo sapiens, BioGRID ORCS

KO of hit genes results in increased sensitivity to JQ1|Authors used a threshold of RSA.Down < -2 for significance

Cells: HCT 116 (Colorectal Cancer Cell Line)
Setup: Drug Exposure, 15 Days, JQ1 0.2 µM
Phenotype: response to chemicals
Library: CRISPRn (Kirkland, 2021) (CRISPRn, knockout, Cas9)
Format: Pool, negative selection
Genes scored: 314
Analysis: RSA
Study: Estoppey D (2021), PMID 34805786

Hits (314):
RBM27 FERMT2 NELFA IQCF6 ATP2C1 MED20 KRT27 OTUD5 GBA2 CNR1 CTDSPL2 KRTAP24-1 GJD3 RAD9A CCDC117 MYL4 TYW3 MRPL58 KRTAP5-3 NUP155 PES1 SKA3 ENDOD1 ALDH3A1 NFKBIE
SNRPA1 RCC1L PDP1 TBC1D8 LIPT2 UBA5 INTS10 SNRPB2 NDUFAF3 RASL10A SNAPC3 MFAP1 RECK RRM1 GABPB1 COASY DHCR24 PLXDC1 MRFAP1 KRT73 PLCE1 SRP9 CAB39 CALHM6 DGAT1
TSR2 NDUFC1 LINC03042 CFL1 C9orf50 BIRC5 HSPA9 MYADML2 STOML1 DHX57 NUP205 NDFIP2 TMIE NUFIP2 AATF RILPL1 JAM2 LRRC71 H3C13 CHORDC1 CDKL3 NUBP1 MYPN MEPCE PSMC1
DMAC2 AVEN FUOM KCNMB4 UBXN1 LIPT1 MRPL38 CDCA3 ARHGDIA RUNDC3B TMEM132A NARS1 SNRPF GRHL3 UBXN2B SEC14L6 NDUFA10 CSTF1 TMEM165 DUOXA2 TBX3 RNF112 PARP3 ZFAT STKLD1
MTCL2 NOLC1 CTDP1 KIT SQSTM1 ENAH YEATS2 NUMA1 PRMT6 CCT6A THRAP3 PPM1G MBOAT2 FZD9 FANCM KLC4 BMS1 EIF2B1 RUBCNL MAP1S AKAP1 CTR9 SCD5 LCK FXYD5
DNAI2 DNTTIP1 IDH3G SPTBN2 ECD BALR6 PSMB2 TSEN15 NTHL1 CHSY3 TRAF2 JPH1 MGAT4B TTC27 POLR3C NINJ2 THAP12 SLC26A10P MEPE TNFSF15 DIMT1 XKR4 CAMSAP1 SLC25A19 BCAS2
RP1L1 H3C2 MAP2K5 HDDC2 POPDC2 MYOC PPP2R1B FECH GMFB ANGEL1 NCK2 KDM2A BPTF SLC22A15 SPOCK1 FZR1 TPSAB1 HCFC1 FKBP4 PROK2 GAR1 DHRSX OGFOD1 DDX4 CDC37L1
MEAF6 C2orf66 B3GNT6 LCE1E CDCA7 WFDC10A C8orf44 SLC18B1 DHX15 PPP1R35 PLEKHM1 ISCA1 HACD1 CDC73 PPARGC1B FRMD4B PNRC1 RANBP9 PAK2 ALPI BAZ2A CPA3 HINT2 ELOF1 KRTAP13-1
SYNDIG1 C16orf89 EIF2AK1 B4GALNT3 FUT4 LARS1 PIMREG DNAJB8 PIK3IP1 GAB4 YWHAG AXIN1 WHAMM DTNB CERS5 ZNF143 FMO1 TRIM24 GNL3 FAM110D MMEL1 CCDC8 ERAL1 WDR76 GPATCH4
CLEC4F CASZ1 PTGDR2 NAA80 WDR1 BTC CSRNP2 PADI1 RPS4X PCBP4 EXOSC5 ALKAL2 LELP1 SHB PAXIP1 SLC25A1 TSC22D4 POLR3D DHDDS KCNG3 RNF103 GABARAP PNMA2 ACBD5 LRRN2
MFF LACTB2 SLC6A20 LIN54 AKIRIN2 PURG DNAJC17 LENG1 UNC93A CENPO NDEL1 GOLGB1 NYNRIN PSMA6 SKIC3 TBKBP1 TDP2 HOXB8 VMA21 LARGE1 ATP6V1C1 DYNC1H1 TBC1D31 TAF15 SPTBN4
SMPD3 RAPSN RPL27 PISD MTG1 TMEM44 SUN3 TNFSF13 FLVCR1 ARL6IP4 PRKCB ESRRA CTSE FH RNF115 TIMCC REPS2 SERINC5 OGFR SPANXN3 ADH4 FAIM2 DRD5 ELL3 SHISA9
CCT8L2 TSPAN31 SHROOM4 APOC2 FAM110B USP28 CDH22 EML6 SPG11 MEF2C EIF4ENIF1 CHD4 TTPAL ALKBH6
